Increased/decreased resistance to virus in BV-2, Virus: Influenza A (A/Puerto Rico/8/1934(H1N1) 1.0 MOI
Mus musculus, BioGRID ORCS

Genes with a significant positive score are enriched in a population exposed to the virus suggesting KO of the gene results in increased survival and the gene normally play a pro-viral role|Genes with a significant negative score are depleted in a population exposed to the virus suggesting KO of the gene results in decreased survival and the gene normally play an anti-viral role

Cells: BV-2 (Microglial Cell Line)
Setup: Virus Exposure, 48 Hours, Virus: Influenza A (A/Puerto Rico/8/1934(H1N1) 1.0 MOI
Phenotype: response to virus
Library: Brie (mouse) (CRISPRn, knockout, Cas9)
Format: Pool, positive and negative selection
Genes scored: 21189
Analysis: MaGeCK
Hit criterion: Score.2 (FDR) < 0.05 OR Score.4 (FDR) < 0.05
Study: Soriaga LB (2025), PMID 40372436

Hits (109):
- Anp32b (acidic nuclear phosphoprotein 32 family member B): MAGeCK pos score 3.75e-18
- Slc35a1 (solute carrier family 35 (CMP-sialic acid transporter), member 1): MAGeCK pos score 2.04e-16
- Gne (glucosamine (UDP-N-acetyl)-2-epimerase/N-acetylmannosamine kinase): MAGeCK pos score 1.23e-14
- Slc35a2 (solute carrier family 35 (UDP-galactose transporter), member A2): MAGeCK pos score 1.43e-14
- Nans (N-acetylneuraminic acid synthase (sialic acid synthase)): MAGeCK pos score 1.17e-13
- Wdr7 (WD repeat domain 7): MAGeCK pos score 4.77e-12
- Dffb (DNA fragmentation factor, beta subunit): MAGeCK pos score 5.1e-12
- Vma22 (vacuolar ATPase assembly factor VMA22): MAGeCK pos score 7.95e-12
- Cmas (cytidine monophospho-N-acetylneuraminic acid synthetase): MAGeCK pos score 1.21e-11
- Cmtr1 (cap methyltransferase 1): MAGeCK pos score 2.77e-11
- Atp6v0d1 (ATPase, H+ transporting, lysosomal V0 subunit D1): MAGeCK pos score 5.01e-11
- St3gal4 (ST3 beta-galactoside alpha-2,3-sialyltransferase 4): MAGeCK pos score 1.32e-10
- Dmxl1 (Dmx-like 1): MAGeCK pos score 2.81e-10
- Dffa (DNA fragmentation factor, alpha subunit): MAGeCK pos score 1.43e-09
- Casp3 (caspase 3): MAGeCK pos score 2.56e-09
- Hsd17b10 (hydroxysteroid (17-beta) dehydrogenase 10): MAGeCK pos score 6.5e-09
- Casp9 (caspase 9): MAGeCK pos score 8.31e-09
- Ugp2 (UDP-glucose pyrophosphorylase 2): MAGeCK pos score 9.33e-09
- Vma12 (vacuolar ATPase assembly factor VMA12): MAGeCK pos score 2.13e-08
- Irf8 (interferon regulatory factor 8): MAGeCK pos score 3.75e-08
- Luc7l2 (LUC7-like 2 (S. cerevisiae)): MAGeCK pos score 3.8e-08
- Nme6 (NME/NM23 nucleoside diphosphate kinase 6): MAGeCK pos score 1.56e-07
- Atp6v1d (ATPase, H+ transporting, lysosomal V1 subunit D): MAGeCK pos score 2.76e-07
- Mtg2 (mitochondrial ribosome associated GTPase 2): MAGeCK pos score 2.83e-07
- Apaf1 (apoptotic peptidase activating factor 1): MAGeCK pos score 2.97e-07
- Mlst8 (MTOR associated protein, LST8 homolog (S. cerevisiae)): MAGeCK pos score 3.17e-07
- Dyrk1a (dual-specificity tyrosine phosphorylation regulated kinase 1a): MAGeCK pos score 5.35e-07
- Mrpl20 (mitochondrial ribosomal protein L20): MAGeCK pos score 6.32e-07
- Mipep (mitochondrial intermediate peptidase): MAGeCK pos score 8.15e-07
- Ndufa2 (NADH:ubiquinone oxidoreductase subunit A2): MAGeCK pos score 1.37e-06
- Atp6v1a (ATPase, H+ transporting, lysosomal V1 subunit A): MAGeCK pos score 1.63e-06
- Atp6v1h (ATPase, H+ transporting, lysosomal V1 subunit H): MAGeCK pos score 2.32e-06
- Polg2 (polymerase (DNA directed), gamma 2, accessory subunit): MAGeCK pos score 2.92e-06
- Alad (aminolevulinate, delta-, dehydratase): MAGeCK pos score 3.21e-06
- Slc25a26 (solute carrier family 25 (mitochondrial carrier, phosphate carrier), member 26): MAGeCK pos score 4.86e-06
- Sgf29 (SAGA complex associated factor 29): MAGeCK pos score 5.37e-06
- Slc4a7 (solute carrier family 4, sodium bicarbonate cotransporter, member 7): MAGeCK pos score 6.67e-06
- Ror2 (receptor tyrosine kinase-like orphan receptor 2): MAGeCK pos score 8.89e-06
- Opa1 (OPA1, mitochondrial dynamin like GTPase): MAGeCK pos score 9.24e-06
- C1qbp (complement component 1, q subcomponent binding protein): MAGeCK pos score 9.87e-06
- Rnaseh1 (ribonuclease H1): MAGeCK pos score 1.02e-05
- Ndufa8 (NADH:ubiquinone oxidoreductase subunit A8): MAGeCK pos score 1.07e-05
- Rictor (RPTOR independent companion of MTOR, complex 2): MAGeCK pos score 1.14e-05
- Mafb (MAF bZIP transcription factor B): MAGeCK pos score 1.16e-05
- Mtif2 (mitochondrial translational initiation factor 2): MAGeCK pos score 1.28e-05
- Ppa2 (pyrophosphatase (inorganic) 2): MAGeCK pos score 1.39e-05
- Malsu1 (mitochondrial assembly of ribosomal large subunit 1): MAGeCK pos score 1.46e-05
- Coa4 (cytochrome c oxidase assembly factor 4): MAGeCK pos score 1.64e-05
- Ywhae (tyrosine 3-monooxygenase/tryptophan 5-monooxygenase activation protein, epsilon polypeptide): MAGeCK pos score 1.97e-05
- Dhx30 (DExH-box helicase 30): MAGeCK pos score 2.17e-05
- Ndufs2 (NADH:ubiquinone oxidoreductase core subunit S2): MAGeCK pos score 2.23e-05
- Qki (quaking, KH domain containing RNA binding): MAGeCK pos score 2.36e-05
- Asb6 (ankyrin repeat and SOCS box-containing 6): MAGeCK pos score 2.39e-05
- Cd209f (CD209f antigen): MAGeCK pos score 2.43e-05
- Cpox (coproporphyrinogen oxidase): MAGeCK pos score 2.43e-05
- Atp5f1e (ATP synthase F1 subunit epsilon): MAGeCK pos score 2.55e-05
- Coa7 (cytochrome c oxidase assembly factor 7): MAGeCK pos score 2.67e-05
- Trub2 (TruB pseudouridine (psi) synthase family member 2): MAGeCK pos score 2.81e-05
- Akt1 (Akt serine/threonine kinase 1): MAGeCK pos score 2.82e-05
- Pum2 (pumilio RNA-binding family member 2): MAGeCK pos score 2.96e-05
- Lrpprc (leucine-rich PPR-motif containing): MAGeCK pos score 3.2e-05
- Nxt1 (NTF2-related export protein 1): MAGeCK pos score 3.8e-05
- Dcaf7 (DDB1 and CUL4 associated factor 7): MAGeCK pos score 3.99e-05
- Hoga1 (4-hydroxy-2-oxoglutarate aldolase 1): MAGeCK pos score 4.09e-05
- Arpc5 (actin related protein 2/3 complex, subunit 5): MAGeCK pos score 4.2e-05
- Dpm2 (dolichyl-phosphate mannosyltransferase subunit 2, regulatory): MAGeCK pos score 4.56e-05
- Dpcd (deleted in primary ciliary dyskinesia): MAGeCK pos score 4.66e-05
- Alg3 (ALG3 alpha-1,3- mannosyltransferase): MAGeCK pos score 4.66e-05
- Srm (spermidine synthase): MAGeCK pos score 4.79e-05
- H2-T25 (histocompatibility-2, T region locus 25): MAGeCK pos score 4.89e-05
- Dph7 (diphthamine biosynethesis 7): MAGeCK pos score 0.93
- Tmem209 (transmembrane protein 209): MAGeCK pos score 0.961
- Cand1 (cullin associated and neddylation disassociated 1): MAGeCK pos score 0.964
- Pak2 (p21 (RAC1) activated kinase 2): MAGeCK pos score 0.984
- Ptpn6 (protein tyrosine phosphatase, non-receptor type 6): MAGeCK pos score 0.988
- Tbc1d24 (TBC1 domain family, member 24): MAGeCK pos score 0.989
- Kctd5 (potassium channel tetramerisation domain containing 5): MAGeCK pos score 0.998
- Wdr77 (WD repeat domain 77): MAGeCK pos score 0.999
- Dok1 (docking protein 1): MAGeCK pos score 1
- Hnrnpa2b1 (heterogeneous nuclear ribonucleoprotein A2/B1): MAGeCK pos score 1
- Lsm1 (LSM1 homolog, mRNA degradation associated): MAGeCK pos score 1
- Snrpb2 (U2 small nuclear ribonucleoprotein B): MAGeCK pos score 1
- Hif1a (hypoxia inducible factor 1, alpha subunit): MAGeCK pos score 1
- Fis1 (fission, mitochondrial 1): MAGeCK pos score 1
- Derl1 (Der1-like domain family, member 1): MAGeCK pos score 1
- Atp13a1 (ATPase type 13A1): MAGeCK pos score 1
- Rnf7 (ring finger protein 7): MAGeCK pos score 1
- Xpo1 (exportin 1): MAGeCK pos score 1
- Ei24 (etoposide induced 2.4 mRNA): MAGeCK pos score 1
- Rprd1b (regulation of nuclear pre-mRNA domain containing 1B): MAGeCK pos score 1
- Spop (speckle-type BTB/POZ protein): MAGeCK pos score 1
- Gm12435 (predicted gene 12435): MAGeCK pos score 1
- Csnk2a1 (casein kinase 2, alpha 1 polypeptide): MAGeCK pos score 1
- Trmt11 (tRNA methyltransferase 11): MAGeCK pos score 1
- Wsb2 (WD repeat and SOCS box-containing 2): MAGeCK pos score 1
- Arih1 (ariadne RBR E3 ubiquitin protein ligase 1): MAGeCK pos score 1
- Glrx3 (glutaredoxin 3): MAGeCK pos score 1
- Bcl2l1 (BCL2-like 1): MAGeCK pos score 1
- Tyw1 (tRNA-yW synthesizing protein 1 homolog (S. cerevisiae)): MAGeCK pos score 1
- Ddit4 (DNA-damage-inducible transcript 4): MAGeCK pos score 1
- Kdm8 (lysine (K)-specific demethylase 8): MAGeCK pos score 1
- Dcp2 (decapping mRNA 2): MAGeCK pos score 1
- Ftsj1 (FtsJ RNA 2'-O-methyltransferase 1): MAGeCK pos score 1
- Ccnq (cyclin Q): MAGeCK pos score 1
- Papola (poly (A) polymerase alpha): MAGeCK pos score 1
- Gale (galactose-4-epimerase, UDP): MAGeCK pos score 1
- Inpp5d (inositol polyphosphate-5-phosphatase D): MAGeCK pos score 1
- Pten (phosphatase and tensin homolog): MAGeCK pos score 1
- Hikeshi (heat shock protein nuclear import factor): MAGeCK pos score 1
